Organism: Homo sapiens
Source: Harmonizome dataset LINCS L1000 CMAP Chemical Perturbation Consensus Signatures
Set type: small molecule perturbation
Association: gene-small molecule associations by differential expression of gene following small molecule perturbation
Measurement: gene expression by L1000 assay

Increased expression (52):
- BTK (Bruton tyrosine kinase)
- TLR4 (toll like receptor 4)
- HDC (histidine decarboxylase)
- GPR85 (G protein-coupled receptor 85)
- GALK2 (galactokinase 2)
- FBXO4 (F-box protein 4)
- SOWAHC (sosondowah ankyrin repeat domain family member C)
- MILR1 (mast cell immunoglobulin like receptor 1)
- AZI2 (5-azacytidine induced 2)
- OPA3 (outer mitochondrial membrane lipid metabolism regulator OPA3)
- ZEB2 (zinc finger E-box binding homeobox 2)
- NIPSNAP1 (nipsnap homolog 1)
- DMXL2 (Dmx like 2)
- GK3 (glycerol kinase 3)
- HCLS1 (hematopoietic cell-specific Lyn substrate 1)
- ASTN2 (astrotactin 2)
- DENND4A (DENN domain containing 4A)
- IL33 (interleukin 33)
- IFNAR1 (interferon alpha and beta receptor subunit 1)
- PSTPIP2 (proline-serine-threonine phosphatase interacting protein 2)
- PPFIBP2 (PPFIB scaffold protein 2)
- INTS7 (integrator complex subunit 7)
- ZSCAN9 (zinc finger and SCAN domain containing 9)
- SUZ12 (SUZ12 polycomb repressive complex 2 subunit)
- SULT1C2 (sulfotransferase family 1C member 2)
- SLIT2 (slit guidance ligand 2)
- USP8 (ubiquitin specific peptidase 8)
- EEA1 (early endosome antigen 1)
- CPA3 (carboxypeptidase A3)
- TIMELESS (timeless circadian regulator)
- FCGR2B (Fc gamma receptor IIb)
- KLHL9 (kelch like family member 9)
- PLEKHF2 (pleckstrin homology and FYVE domain containing 2)
- HNRNPA1 (heterogeneous nuclear ribonucleoprotein A1)
- PTGIR (prostaglandin I2 receptor)
- DIXDC1 (DIX domain containing 1)
- RIOK3 (RIO kinase 3)
- LILRA2 (leukocyte immunoglobulin like receptor A2)
- CNTLN (centlein)
- SAMSN1 (SAM domain, SH3 domain and nuclear localization signals 1)
- KAZN (kazrin, periplakin interacting protein)
- HSPA4L (heat shock protein family A (Hsp70) member 4 like)
- DCAF10 (DDB1 and CUL4 associated factor 10)
- CYTH2 (cytohesin 2)
- KCNH2 (potassium voltage-gated channel subfamily H member 2)
- SLC66A3 (solute carrier family 66 member 3)
- TMOD3 (tropomodulin 3)
- CACNA2D2 (calcium voltage-gated channel auxiliary subunit alpha2delta 2)
- PHKG2 (phosphorylase kinase catalytic subunit gamma 2)
- CD320 (CD320 molecule)
- RHOT1 (ras homolog family member T1)
- RHD (Rh blood group D antigen)

Decreased expression (84):
- GNAS (GNAS complex locus)
- TCP10L (t-complex 10 like)
- MT1X (metallothionein 1X)
- POPDC2 (popeye domain cAMP effector 2)
- KCNA2 (potassium voltage-gated channel subfamily A member 2)
- MGAT5 (alpha-1,6-mannosylglycoprotein 6-beta-N-acetylglucosaminyltransferase)
- UBA52 (ubiquitin A-52 residue ribosomal protein fusion product 1)
- SEMA4G (semaphorin 4G)
- UBE2D4 (ubiquitin conjugating enzyme E2 D4)
- CTSV (cathepsin V)
- PPP4R4 (protein phosphatase 4 regulatory subunit 4)
- RUVBL1 (RuvB like AAA ATPase 1)
- RPL38 (ribosomal protein L38)
- LSM8 (LSM8 homolog, U6 small nuclear RNA associated)
- COX17 (cytochrome c oxidase copper chaperone COX17)
- DSCAM (DS cell adhesion molecule)
- GRP (gastrin releasing peptide)
- PSMB7 (proteasome 20S subunit beta 7)
- ATP5F1E (ATP synthase F1 subunit epsilon)
- LMO3 (LIM domain only 3)
- FOXN3-AS2 (FOXN3 antisense RNA 2)
- NKX2-2 (NK2 homeobox 2)
- SEC11A (SEC11 homolog A, signal peptidase complex subunit)
- COX5A (cytochrome c oxidase subunit 5A)
- PDE7B (phosphodiesterase 7B)
- MT2A (metallothionein 2A)
- TOR1A (torsin family 1 member A)
- TZMP1 (transition zone microprotein 1)
- DLX6 (distal-less homeobox 6)
- SIRPG (signal regulatory protein gamma)
- KCNJ1 (potassium inwardly rectifying channel subfamily J member 1)
- CASP7 (caspase 7)
- WNT10B (Wnt family member 10B)
- INPP5B (inositol polyphosphate-5-phosphatase B)
- PLEKHA8P1 (pleckstrin homology domain containing A8 pseudogene 1)
- SPCS1 (signal peptidase complex subunit 1)
- CNGA1 (cyclic nucleotide gated channel subunit alpha 1)
- FRS3 (fibroblast growth factor receptor substrate 3)
- CD40LG (CD40 ligand)
- NDUFA8 (NADH:ubiquinone oxidoreductase subunit A8)
- IFNB1 (interferon beta 1)
- PIGP (phosphatidylinositol glycan anchor biosynthesis class P)
- CDKL2 (cyclin dependent kinase like 2)
- NT5E (5'-nucleotidase ecto)
- NFATC1 (nuclear factor of activated T cells 1)
- IFNA4 (interferon alpha 4)
- MEF2C (myocyte enhancer factor 2C)
- PPP1R1A (protein phosphatase 1 regulatory inhibitor subunit 1A)
- RCVRN (recoverin)
- ADRB3 (adrenoceptor beta 3)
- TBCA (tubulin folding cofactor A)
- AQP2 (aquaporin 2)
- RIPPLY3 (ripply transcriptional repressor 3)
- GTF2E1 (general transcription factor IIE subunit 1)
- MRPL40 (mitochondrial ribosomal protein L40)
- HPCAL4 (hippocalcin like 4)
- METTL5 (methyltransferase 5, N6-adenosine)
- DLGAP2 (DLG associated protein 2)
- ATP5MG (ATP synthase membrane subunit g)
- MT1HL1 (metallothionein 1H like 1)
- SPACA9 (sperm acrosome associated 9)
- LMO1 (LIM domain only 1)
- CACNA1I (calcium voltage-gated channel subunit alpha1 I)
- DNAL4 (dynein axonemal light chain 4)
- AP3M2 (adaptor related protein complex 3 subunit mu 2)
- FAM162A (family with sequence similarity 162 member A)
- NACA (nascent polypeptide associated complex subunit alpha)
- LPAL2 (lipoprotein(a) like 2 (pseudogene))
- IL13 (interleukin 13)
- LHX6 (LIM homeobox 6)
- USP13 (ubiquitin specific peptidase 13)
- SOX10 (SRY-box transcription factor 10)
- TAPT1 (transmembrane anterior posterior transformation 1)
- CBX2 (chromobox 2)
- VGF (VGF nerve growth factor inducible)
- PSMA7 (proteasome 20S subunit alpha 7)
- ATOX1 (antioxidant 1 copper chaperone)
- HOPX (HOP homeobox)
- ITGB6 (integrin subunit beta 6)
- SYCP1 (synaptonemal complex protein 1)
- ELF5 (E74 like ETS transcription factor 5)
- MRPS33 (mitochondrial ribosomal protein S33)
- DCLRE1A (DNA cross-link repair 1A)
- ST8SIA5 (ST8 alpha-N-acetyl-neuraminide alpha-2,8-sialyltransferase 5)

Gene list: BRD-K41423946
